CPD001 MCF7 6H-ivermectin-10.0
Homo sapiens, Enrichr library LINCS L1000 Chem Pert

Set type: genes differentially expressed after treatment with a drug or compound
Resource: https://clue.io/

Up-regulated or higher (23):
- HBB (hemoglobin subunit beta)
- BEX4 (brain expressed X-linked 4)
- BTF3P11 (basic transcription factor 3 pseudogene 11)
- BHLHE40 (basic helix-loop-helix family member e40)
- CBLL1 (Cbl proto-oncogene like 1)
- ZWINT (ZW10 interacting kinetochore protein)
- PLEKHJ1 (pleckstrin homology domain containing J1)
- CYP2W1 (cytochrome P450 family 2 subfamily W member 1)
- CARMIL1 (capping protein regulator and myosin 1 linker 1)
- CDIP1 (cell death inducing p53 target 1)
- DAZAP2 (DAZ associated protein 2)
- CAT (catalase)
- DPT (dermatopontin)
- ARHGEF3 (Rho guanine nucleotide exchange factor 3)
- CTRB2 (chymotrypsinogen B2)
- SMNDC1 (survival motor neuron domain containing 1)
- CEP290 (centrosomal protein 290)
- ECD (ecdysoneless cell cycle regulator)
- SLC27A3 (solute carrier family 27 member 3)
- CENPS (centromere protein S)
- CCL25 (C-C motif chemokine ligand 25)
- TM4SF1 (transmembrane 4 L six family member 1)
- FBXL12 (F-box and leucine rich repeat protein 12)

Down-regulated or lower (24):
ADCK2 ASGR1 ATG12 ATP8B4 BABAM2 BEND5 CCND3 CDK10 DAXX ECEL1 EED KIAA0319L KLHL27 MAPK9 MELK PIK3R4 UBE3B WASHC3 YRDC ZNF783 ZNF79 ZNHIT2 ZNHIT3 ZNHIT6
